Gene set: CPC013 NPC 24H-st4029573-10.0
Species: Homo sapiens
Database: Enrichr library LINCS L1000 Chem Pert
Set type: genes differentially expressed after treatment with a drug or compound
Resource: https://clue.io/

Up-regulated or higher (45):
- KCNK15 (potassium two pore domain channel subfamily K member 15)
- KLF9 (KLF transcription factor 9)
- OXA1L (OXA1L mitochondrial inner membrane insertase)
- RTN3 (reticulon 3)
- ARHGAP22 (Rho GTPase activating protein 22)
- TBC1D1 (TBC1 domain family member 1)
- LOC100507009
- MLEC (malectin)
- CCL17 (C-C motif chemokine ligand 17)
- KBTBD11 (kelch repeat and BTB domain containing 11)
- ZKSCAN5 (zinc finger with KRAB and SCAN domains 5)
- LMO4 (LIM domain only 4)
- RBKS (ribokinase)
- UBR7 (ubiquitin protein ligase E3 component n-recognin 7)
- NTRK2 (neurotrophic receptor tyrosine kinase 2)
- CRK (CRK proto-oncogene, adaptor protein)
- TM4SF1 (transmembrane 4 L six family member 1)
- NEU2 (neuraminidase 2)
- IGHM (immunoglobulin heavy constant mu)
- GMNN (geminin DNA replication inhibitor)
- ATP2B1 (ATPase plasma membrane Ca2+ transporting 1)
- NUDT21 (nudix hydrolase 21)
- TAF1D (TATA-box binding protein associated factor, RNA polymerase I subunit D)
- MAP2K7 (mitogen-activated protein kinase kinase 7)
- TAF6 (TATA-box binding protein associated factor 6)
- ATXN2L (ataxin 2 like)
- ARHGAP19 (Rho GTPase activating protein 19)
- CTSE (cathepsin E)
- P2RY2 (purinergic receptor P2Y2)
- XK (X-linked Kx blood group antigen, Kell and VPS13A binding protein)
- GABBR2 (gamma-aminobutyric acid type B receptor subunit 2)
- LOX (lysyl oxidase)
- BBIP1 (BBSome interacting protein 1)
- KLHL20 (kelch like family member 20)
- PSMD10 (proteasome 26S subunit, non-ATPase 10)
- ZNF821 (zinc finger protein 821)
- ARID4B (AT-rich interaction domain 4B)
- SCYL3 (SCY1 like pseudokinase 3)
- NRXN2 (neurexin 2)
- CCHCR1 (coiled-coil alpha-helical rod protein 1)
- DNAI2 (dynein axonemal intermediate chain 2)
- NRP1 (neuropilin 1)
- FBLN2 (fibulin 2)
- SYNRG (synergin gamma)
- HACL2 (2-hydroxyacyl-CoA lyase 2)

Down-regulated or lower (31):
BBX, IARS2, ASMTL-AS1, EHD1, CDV3, UTP14A, BZW1, ARHGAP35, C6orf62, ADCK2, ATF5, DDX18, SMC4, ETHE1, BCL7A, FERMT2, ADGRB1, ANKRA2, CEBPD, C6orf47, NRG1, BAHD1, APOE, CETN3, CASP10,
CCNF, GUCY1A2, BCLAF1, GRID2, ATP2B2, EED
